# Over-Editing Aggressiveness Intrahepatic Cholangiocarcinoma GSE119336 1

Organism: Homo sapiens
Source: Enrichr library RNAseq Automatic GEO Signatures Human
Set type: genes differentially expressed between conditions of a GEO RNA-seq study

Up-regulated or higher (250):
A1BG AADAT ABAT ABCA6 ABCA8 ABCB11 ABCB4 ABCC11 ABCC9 ABCG2 ABCG5 ABHD6 ACAD11 ACADL ACADSB ACOX2 ACSL1 ACSM5 ADAMTS13 ADH1A ADH1B ADH1C ADH4 ADH6 ADORA2BP1
ADRA1A AGXT AKR1C6P AKR1D1 ALDH1L1 ALDH2 ALDH6A1 ALDH8A1 ALPL AMDHD1 AMHR2 ANG ANGPTL3 ANGPTL6 AOC4P APOA5 APOC4 APOF AQP9 ARG1 ARID3C ASPDH ASPG ASS1P2 AZGP1
AZGP1P1 BCKDHB BDH1 BMPER C14orf180 C1S C3orf85 C3P1 C8A CAT CCBE1 CCL16 CCND2P1 CD302 CDO1 CECR2 CES2 CES3 CETP CIDEB CLEC1B CLEC4G CLEC4M CLYBL CNDP1
COL25A1 CPN2 CPS1 CRHBP CSAD CTH CYP1A2 CYP27A1 CYP2A6 CYP2A7 CYP2D6 CYP39A1 CYP3A4 CYP4A11 CYP4A22 CYP4F2 CYP8B1 DAO DBH DCXR DHODH DHRS1 DHRS2 DHTKD1 DMGDH
DNAJC25 DNASE1L3 DPYS EHHADH ENPP1 EPHX2 ESR1 ETFDH EVA1A F11 F12 F9 FCN2 FCN3 FETUB FMO3 FOLH1 FOLH1B FXYD1 G6PC1 GBA3 GBP7 GCDH GCGR GCKR
GDF2 GLS2 GLT1D1 GLYAT GLYATL1 GLYCTK GNMT GOT2 GPLD1 GPR146 GPT2 GREM2 GRHPR GSTA1 GYS2 HAAO HAGH HAL HAMP HAO2 HEPN1 HGFAC HPD HPR HSD11B1
HSD17B13 HSD17B6 IGF1 IVD KCNN2 KLKB1 KMO LCAT LDHD LEAP2 LECT2 LEPR LILRB5 LPA LPAL2 LRCOL1 MAN1C1 MASP1 MASP2 MLYCD MOCS1 MOGAT2 MPC1 MPPED1 MRO
MST1 MT1F MTHFD1 NADK2 NAT2 NR1I2 NR1I3 NUGGC OAF OIT3 OTC PBLD PC PCK1 PCK2 PDE2A PEMT PFKFB1 PIPOX PLG PLGLA PLGLB1 RASGEF1B RCAN1 RDH16
RDH5 RGN RNF125 RP11-132A1.6 SAA4 SARDH SDS SEC14L2 SERPINA11 SERPINA4 SFXN1 SHE SLC10A1 SLC13A5 SLC1A2 SLC22A1 SLC22A7 SLC22A9 SLC25A18 SLC25A47 SLC27A5 SLC2A9 SLC38A4 SLC47A1 SLC6A12
SLC6A13 SLC7A2 SLC9B2 SMUG1P1 SPP2 SPRYD4 STAB2 STEAP3 TAT TDO2 THRSP TM6SF2 TMEM220 TMEM82 TPPP2 TRIM55 TTC36 TTC38 TUBE1 UGT1A4 UGT2B10 UPB1 UROC1 VIPR1 ZG16

Down-regulated or lower (250):
AACS, AATF, ABCC1, ABCC4, ABCF2, ACBD6, ACLY, ACTL6A, ADCY6, ALDH18A1, ALDOA, ANKLE2, ANKRD27, ANXA11, ANXA2, AP4M1, ARF3, ARL2, ASPHD1, ATIC, ATP1A1, B3GNT3, BARD1, BICD1, BUB1B,
C12orf75, C19orf48P, C3orf52, CAD, CAPG, CASP2, CBX1, CBX5, CCDC97, CCT3, CCT5, CCT6A, CD24, CDK16, CDT1, CENPF, CENPI, CEP89, CHAF1B, CHMP3, CHTOP, CKAP2L, COG2, CPSF6, DAPK3,
DBNDD2, DCTN2, DCTN5, DDR1, DDX39A, DIAPH3, DLGAP4, DNMT3A, DPCD, DRC10, DROSHA, DSG2, DTL, DYNLRB1, E2F7, ECT2, EDC3, EFNA4, EHMT2, ELOVL1, EME1, ENTREP3, EPCAM, EPRS1, ESM1,
EXO1, FANCB, FANCG, FUBP1, FUS, G6PC3, G6PD, GARS1, GIT1, GLS, GMNN, GOLGA2P7, GOLM1, GOLPH3L, GPRIN1, GTF3C2, HGS, HMGA1, HROB, IFT52, IFT56, ILF2, ILF3, INAVA, IQGAP3,
IRAK1, ISG20L2, ITGB4, JPT2, KIF23, KIF2A, KLC2, KPNB1, LCMT1, LMNB2, LRRC1, LZTS2, MACROH2A1, MAGED2, MAPK13, MAPRE1, MARS1, MCM3, MCM4, MCM6, MED22, MKI67, MMP14, MPZL1, MSI2,
MSTO1, MSTO2P, MTA3, MTBP, MTCL2, MVP, MYO19, NCAPD2, NCAPH, NDRG3, NELFE, NHSL3, NIBAN2, NMB, NPEPPS, NRSN2, NSD2, ORMDL2, P4HA2, PAFAH1B3, PAK4, PAQR4, PFKP, PI4KB, PIAS3,
PIGC, PKM, PKMYT1, PLP2, PLXNA3, PNMA1, POLA1, POLR3C, PPP1R13L, PRC1, PRCC, PRR7, PSMC3IP, PTPN14, PYGB, PYGO2, RALY, RBM3, RBMX, RCC2, RHNO1, RHOV, RIPK2, RIT1, RNF24,
RNF34, RNPS1, RUSC1, S100A11, SCAMP3, SCNM1, SCRIB, SEZ6L2, SF3B4, SFN, SFXN3, SINHCAF, SIPA1L3, SLC10A3, SLC16A3, SLC38A1, SLC39A1, SLC52A2, SLC61A1, SLC6A9, SLC75A1, SLC7A1, SMAD3, SMARCD1, SMYD3,
SMYD5, SORT1, SPATS2, SPDL1, SPINT1, SPINT2, SPP1, SRC, SSR2, STIL, STK39, STX1A, STX6, SUCO, TAGLN2, TAX1BP3, TCF3, TCTN2, TEAD4, TES, TICRR, TMEM237, TMEM54, TOP6BL, TP53BP1,
TPM3, TPM4, TRIM11, TRIM59, TRIP10, TRIP13, TTC39A, TUBA1C, TUBB6, TUFT1, TULP3, UBAP2L, UBE2Z, UCK2, UHRF1, USP21, UTP14A, VANGL1, VGLL4, VPS72, WDHD1, YEATS2, YKT6, YWHAZ, ZDHHC13

Study: GSE119336
